# Brivudine_SW 900

Organism: Homo sapiens
Source: Harmonizome dataset Tahoe Therapeutics Tahoe 100M Perturbation Atlas
Set type: drug perturbation
Association: gene-drug perturbation associations by differential expression of gene following drug perturbation
Measurement: gene expression by RNA-seq

Brivudine perturbation in SW 900 cell line (Tahoe Therapeutics)

Increased expression (100):
- EXT1 (exostosin glycosyltransferase 1)
- ZSWIM6 (zinc finger SWIM-type containing 6)
- FN1 (fibronectin 1)
- ASPH (aspartate beta-hydroxylase)
- SFTPA2 (surfactant protein A2)
- SQSTM1 (sequestosome 1)
- HSP90B1 (heat shock protein 90 beta family member 1)
- APLP2 (amyloid beta precursor like protein 2)
- VCL (vinculin)
- ENO1 (enolase 1)
- SMYD3 (SET and MYND domain containing 3)
- PPP1R15A (protein phosphatase 1 regulatory subunit 15A)
- ACTG1 (actin gamma 1)
- CRIM1 (cysteine rich transmembrane BMP regulator 1)
- HIVEP2 (HIVEP zinc finger 2)
- HSP90AA1 (heat shock protein 90 alpha family class A member 1)
- HSP90AB1 (heat shock protein 90 alpha family class B member 1)
- ATP2B1 (ATPase plasma membrane Ca2+ transporting 1)
- CALR (calreticulin)
- UBC (ubiquitin C)
- RASAL2 (RAS protein activator like 2)
- MYH9 (myosin heavy chain 9)
- ABL2 (ABL proto-oncogene 2, non-receptor tyrosine kinase)
- DST (dystonin)
- GBE1 (1,4-alpha-glucan branching enzyme 1)
- AKAP13 (A-kinase anchoring protein 13)
- P4HB (prolyl 4-hydroxylase subunit beta)
- GAPDH (glyceraldehyde-3-phosphate dehydrogenase)
- ITGA2 (integrin subunit alpha 2)
- STC2 (stanniocalcin 2)
- TRIO (trio Rho guanine nucleotide exchange factor)
- CANX (calnexin)
- SAMD4A (sterile alpha motif domain containing 4A)
- RACK1 (receptor for activated C kinase 1)
- HSPA5 (heat shock protein family A (Hsp70) member 5)
- ERRFI1 (ERBB receptor feedback inhibitor 1)
- BIRC3 (baculoviral IAP repeat containing 3)
- TPM3 (tropomyosin 3)
- GALNT2 (polypeptide N-acetylgalactosaminyltransferase 2)
- RABGAP1L (RAB GTPase activating protein 1 like)
- LOXL2 (lysyl oxidase like 2)
- LYST (lysosomal trafficking regulator)
- FOS (Fos proto-oncogene, AP-1 transcription factor subunit)
- GOLGB1 (golgin B1)
- KCNMA1 (potassium calcium-activated channel subfamily M alpha 1)
- AKAP12 (A-kinase anchoring protein 12)
- LIMCH1 (LIM and calponin homology domains 1)
- MCL1 (MCL1 apoptosis regulator, BCL2 family member)
- SYT1 (synaptotagmin 1)
- ZC3HAV1 (zinc finger CCCH-type containing, antiviral 1)
- B2M (beta-2-microglobulin)
- SEMA4A (semaphorin 4A)
- GPATCH2L (G-patch domain containing 2 like)
- MAP1B (microtubule associated protein 1B)
- PDLIM5 (PDZ and LIM domain 5)
- PALLD (palladin, cytoskeletal associated protein)
- APBB2 (amyloid beta precursor protein binding family B member 2)
- INTS6 (integrator complex subunit 6)
- HERC4 (HECT and RLD domain containing E3 ubiquitin protein ligase 4)
- PITPNC1 (phosphatidylinositol transfer protein cytoplasmic 1)
- ATF6 (activating transcription factor 6)
- PRKCA (protein kinase C alpha)
- EGR1 (early growth response 1)
- CLIP2 (CAP-Gly domain containing linker protein 2)
- VEGFA (vascular endothelial growth factor A)
- RNF213 (ring finger protein 213)
- CAMK1D (calcium/calmodulin dependent protein kinase ID)
- NTN4 (netrin 4)
- ENAH (ENAH actin regulator)
- POTEF (POTE ankyrin domain family member F)
- EEF1A1 (eukaryotic translation elongation factor 1 alpha 1)
- SMAD3 (SMAD family member 3)
- RANBP17 (RAN binding protein 17)
- RPL37 (ribosomal protein L37)
- NR3C1 (nuclear receptor subfamily 3 group C member 1)
- NXN (nucleoredoxin)
- ANKRD28 (ankyrin repeat domain 28)
- GRB10 (growth factor receptor bound protein 10)
- AHNAK (AHNAK nucleoprotein)
- PSD3 (pleckstrin and Sec7 domain containing 3)
- DYNC1H1 (dynein cytoplasmic 1 heavy chain 1)
- AGPAT4 (1-acylglycerol-3-phosphate O-acyltransferase 4)
- PCNX2 (pecanex 2)
- MYOF (myoferlin)
- HSPA8 (heat shock protein family A (Hsp70) member 8)
- BICD1 (BICD cargo adaptor 1)
- AEBP2 (AE binding protein 2)
- RAB10 (RAB10, member RAS oncogene family)
- DUSP6 (dual specificity phosphatase 6)
- PEG10 (paternally expressed 10)
- FOSB (FosB proto-oncogene, AP-1 transcription factor subunit)
- DSCAM (DS cell adhesion molecule)
- SVIL (supervillin)
- RAD51B (RAD51 paralog B)
- WNK1 (WNK lysine deficient protein kinase 1)
- ATP1B1 (ATPase Na+/K+ transporting subunit beta 1)
- DCBLD2 (discoidin, CUB and LCCL domain containing 2)
- ITPR2 (inositol 1,4,5-trisphosphate receptor type 2)
- NBEA (neurobeachin)
- MYO1E (myosin IE)

Decreased expression (100):
CYP1B1, HIF1A, RBPJ, ERO1A, PTGS2, RNF145, NAMPT, ZNF292, NDRG1, RICTOR, TFG, NPEPPS, MARCHF6, RBM25, NEK7, LCORL, PNISR, MIS18BP1, RBM39, WAC, PSMD14, RPL35A, PELO, ZMYM2, HNRNPH1,
GPCPD1, CD109, NUCKS1, MT2A, PPP1CB, PIM3, RAB6A, CDC27, MAP3K2, NUP58, UBA6, PPP3R1, USP3, IRAK3, CENPF, PTPN12, CAPZA1, DHX15, OGA, KPNB1, KMT2E, HELZ, MAP4K5, CXCL1, PTBP3,
RLF, FAM168B, SOS1, ZFR, WDR45B, TENT2, SMURF2, TAF1D, PTMA, YTHDF3, MATR3, INSIG2, UGCG, SLC25A37, PUM2, SEC23A, HMGA1, TM9SF3, PAN3, MCTP2, CDC73, ARID2, TRA2A, UBE2D3, SETD5,
QKI, SMOX, SCAF11, GNAS, YME1L1, CLINT1, NOP58, BIRC6, RAB8B, RHEB, PPP2R2A, TRPC4AP, RAD21, BTAF1, ECT2, RPRD2, FNBP1, TMEM263, RUNX2, DCAF5, G2E3, KCTD9, DHX9, KHDRBS1, NUF2
